# Kitasamycin

Organism: Homo sapiens
Source: Enrichr library LINCS L1000 Chem Pert Consensus Sigs
Set type: genes differentially expressed after treatment with a drug or compound
Resource: https://maayanlab.cloud/sigcom-lincs/#/Download

Up-regulated or higher (242):
ADGRG2 EBAG9 LRRFIP1 CLU CFH MAL TAP1 KLF4 RFC4 NPTX2 HLA-B SORBS2 HSPB8 COL18A1 BPGM NUDT9 IL27RA TSPAN7 VPS28 PRKAR2B MCAM CTSC IL6R CRIP2 DRC9
IMPA1 CES2 SLIT1 PLEKHF2 TFPI COMMD8 ATP5MC2 RBM47 FABP7 TCTN1 MX1 VDR TMEM100 PPP2R3C CRYAB RCBTB2 HSPA8 ATF3 TRIB2 CLEC3B ABCG2 IFT122 SYBU BAG2 CYP1B1
NAAA SSX1 NAXD DEPP1 SERPING1 TRAT1 TRAF3IP2 MTCL2 SMAP1 DNAJB2 SLC15A2 RARRES1 PRR13 SEC31A IFT57 MAOB SULT1A1 IFI27 CENPU SASH1 IFT52 MMP1 FAR2 NOL3 MYB
IGFBP5 OAT MRPL42 SDC2 TMEM126B DCLK1 CLDN7 PLAC8 TNFSF10 SLC3A1 BEX4 SFXN3 BIRC3 MXI1 REG1A SKAP2 GOLT1B NETO2 PRPF4 RFC5 LY75 LACTB2 TEX30 ZSCAN18 HOXC6
CRAT HLA-C COXFA4L2 TMEM106C RPS4Y1 ARHGEF6 AKAP12 VIM DLK1 SLC5A6 IL1R1 PID1 DNASE1L3 TGFA ITM2C CCN3 ATP6V1D BMP7 YWHAB BANK1 FGFR1 TUBA1A VCAM1 AKR1B1 ENOPH1
PCK1 CLCA4 EIF1AY RAP2A UGT2B28 EFHD1 SIDT2 SERPINE2 ICOS RBKS SERPINA5 QTMAN PGAM1 TPRKB GPX3 TXNDC9 CXCL13 OPN3 CLGN PAK1 KRT7 CR2 IGFBP1 COLEC11 PROM1
MYBL1 NDRG2 GTF2H5 BUD31 ISYNA1 GPAA1 DENR ADA NELFE CDH2 TCEAL9 SELENOP FXYD2 TBXA2R PUF60 ATP6V0E2 HDAC9 HLA-G IL17RB CDKN1C TIAL1 ARPC5 HLA-DRA PSMA6 PCOLCE2
HS3ST1 YIPF6 HOXC10 IFI6 AIMP1 PARM1 RBM34 IGFBP2 SERPINI1 ELP5 NPTXR GGPS1 CITED2 PTX3 PSMB8 CDKN2C TPK1 DDX3Y ZNF91 CDH6 UFD1 DYNC2LI1 ANK3 SLC47A1 KDM5D
IKZF1 NPDC1 HLA-DQA1 NR1H4 ANPEP UGP2 ENPP1 CYP1A1 FGF13 NUCKS1 CXCL1 DEGS1 RAD54B MLF1 STAR ENPEP MCOLN1 GPNMB MAPKAPK5 NUPR1 NCALD FAM110B TSNAX TOMM70 CHCHD7
PNMA8A CCL13 IFI44L FZD6 RTN3 CPPED1 ADD3 MICB ARHGEF9 HTATIP2 GLIPR1 CXCL6 EIF3G CRIP1 ALOX5 MAN2B2 BST2

Down-regulated or lower (249):
A2M, ABCA1, ACSL1, ADAM12, AGR2, AK1, AKR1C1, AKR1C2, ALOX5AP, AMPD1, AMZ2, ANXA3, AP2B1, APH1A, APOC1, APOLD1, AQP1, ARAP2, AREG, ARPP19, ATP1A2, ATP9A, AUTS2, AZU1, BCHE,
BGN, BPTF, C1QB, CA2, CAMP, CCND2, CDC25B, CDC42EP3, CEACAM1, CEACAM5, CEACAM6, CES1, CHI3L1, COL4A5, COL5A1, COL5A2, CPA3, CRTC3, CTSE, CTSG, CTSH, CTSZ, CX3CR1, CYP27B1, DCHS1,
DIPK1A, DKK3, DLC1, DLD, DOCK4, DOCK9, DPYSL3, DTX4, ELANE, ELN, ELOVL1, EPB41L4B, F3, FA2H, FASTKD5, FBLN1, FEZ1, FLNA, FLRT2, FNBP1L, FOXO1, FPR1, FXYD3, G0S2, GJA1,
GOLM1, GPATCH8, GPC4, GPM6B, GPRC5B, GRHPR, GZMB, HERC1, HMG20B, HOXD1, HUWE1, ID1, IDH2, IPO13, IRS1, ISLR, ISOC1, ITGA6, ITGAM, ITGB4, ITPKB, JUNB, KBTBD2, KDM6A, KIF13B,
KIF20A, KLF10, KLF5, KLK11, KRT6A, LAMB1, LAPTM5, LCN2, LGALS8, LIPG, LMAN1, LMNB1, LPL, LRP5, LRRC17, LTBP1, LUM, MACF1, MAN2A1, MAP7D1, MCL1, MECOM, MED13, MEIS1, MEIS2,
MFAP2, MGLL, MMD, MMP2, MN1, MOXD1, MT1M, MT1X, MTCL1, MTUS1, MYBPC1, MYH10, MYL2, MYRF, NAMPT, NGRN, NXN, OGN, OLFML2B, OLFML3, ORM1, PACSIN3, PBX1, PBX3, PCDH9,
PCP4, PDZD2, PFKFB3, PGC, PHLPP1, PIEZO2, PIK3C2A, PLP1, PLS3, POGK, PPP1R16B, PRDX2, PRG2, PRKAR1A, PSRC1, PTCH1, PYGM, RASSF2, RGCC, RGS1, RHOB, RNASE2, RNASE3, RNF19B, RNF38,
RPS6KA2, RTN2, RYR3, S100A12, S100A6, S100A8, S100A9, S100P, SAMSN1, SCD, SEC14L1, SECISBP2L, SEMA3A, SEMA3C, SERPINA1, SETBP1, SFRP4, SHB, SIK1, SIRPA, SLC1A3, SLC2A5, SLC7A11, SLCO4A1, SLTM,
SMC3, SNCAIP, SNX7, SORBS1, SOX9, SPINK1, SPRY1, SPRY2, SRC, SRGN, SRPX, ST18, ST6GAL1, TACSTD2, TBC1D2B, TCN1, TENT4A, TFF1, TFF2, TFF3, TGFB1, TGFB1I1, TGFB3, TGFBR2, TGM2,
THBS4, TLK2, TLN1, TM9SF3, TMEM41B, TMPRSS4, TNNC1, TNS3, TPSAB1, TPSB2, TYRP1, UBAP2, UNC13B, USP25, VAMP3, VCAN, VIL1, VPS72, VSIG4, VWF, YTHDF1, ZFAND5, ZNF217, ZNF423
